Organism: Homo sapiens
Source: Enrichr library LINCS L1000 Chem Pert
Set type: genes differentially expressed after treatment with a drug or compound
Resource: https://clue.io/

Up-regulated or higher (62):
- ABAT (4-aminobutyrate aminotransferase)
- ABCA1 (ATP binding cassette subfamily A member 1)
- ABHD2 (abhydrolase domain containing 2, acylglycerol lipase)
- ALDOA (aldolase, fructose-bisphosphate A)
- ALDOB (aldolase, fructose-bisphosphate B)
- ANKRD12 (ankyrin repeat domain 12)
- API5 (apoptosis inhibitor 5)
- ATP6V1E1 (ATPase H+ transporting V1 subunit E1)
- B3GALT1 (beta-1,3-galactosyltransferase 1)
- BAZ2A (bromodomain adjacent to zinc finger domain 2A)
- BCAT2 (branched chain amino acid transaminase 2)
- BHMT2 (betaine--homocysteine S-methyltransferase 2)
- BMP8A (bone morphogenetic protein 8a)
- BNC2 (basonuclin zinc finger protein 2)
- CASKIN2 (CASK interacting protein 2)
- CD81 (CD81 molecule)
- CD86 (CD86 molecule)
- CDC14B (cell division cycle 14B)
- CDHR1 (cadherin related family member 1)
- CLEC1B (C-type lectin domain family 1 member B)
- CLN3 (CLN3 lysosomal/endosomal transmembrane protein, battenin)
- CMAS (cytidine monophosphate N-acetylneuraminic acid synthetase)
- CTBP2 (C-terminal binding protein 2)
- CTRB2 (chymotrypsinogen B2)
- CYSLTR2 (cysteinyl leukotriene receptor 2)
- ENPP1 (ectonucleotide pyrophosphatase/phosphodiesterase 1)
- EP300 (EP300 lysine acetyltransferase)
- EPHA3 (EPH receptor A3)
- EPS8 (EGFR pathway substrate 8, signaling adaptor)
- ERGIC3 (ERGIC and golgi 3)
- FN1 (fibronectin 1)
- GNA15 (G protein subunit alpha 15)
- GNG5 (G protein subunit gamma 5)
- HBS1L (HBS1 like translational GTPase)
- HEBP1 (heme binding protein 1)
- HLA-DRA (major histocompatibility complex, class II, DR alpha)
- HLF (HLF transcription factor, PAR bZIP family member)
- HLTF (helicase like transcription factor)
- HTR3A (5-hydroxytryptamine receptor 3A)
- IGFBP1 (insulin like growth factor binding protein 1)
- ITGA2 (integrin subunit alpha 2)
- ITGB3 (integrin subunit beta 3)
- KLK13 (kallikrein related peptidase 13)
- NPBWR2 (neuropeptides B and W receptor 2)
- NR2F6 (nuclear receptor subfamily 2 group F member 6)
- NR3C1 (nuclear receptor subfamily 3 group C member 1)
- NRIP3 (nuclear receptor interacting protein 3)
- PLEKHH3 (pleckstrin homology, MyTH4 and FERM domain containing H3)
- PMP22 (peripheral myelin protein 22)
- PMPCA (peptidase, mitochondrial processing subunit alpha)
- PNLIPRP2 (pancreatic lipase related protein 2 (gene/pseudogene))
- PRL (prolactin)
- PROS1 (protein S)
- PRY (PTPN13 like Y-linked)
- PTK2B (protein tyrosine kinase 2 beta)
- RARB (retinoic acid receptor beta)
- SKIC2 (SKI2 subunit of superkiller complex)
- SLC1A4 (solute carrier family 1 member 4)
- SLC5A6 (solute carrier family 5 member 6)
- ST3GAL6 (ST3 beta-galactoside alpha-2,3-sialyltransferase 6)
- SYNGR3 (synaptogyrin 3)
- USP14 (ubiquitin specific peptidase 14)

Down-regulated or lower (36):
BMPR1A, ANKRD2, MT1G, NEU2, NFIB, MAP2K2, MEIS3P1, PTMA, AGRN, MARS1, CHRNG, GAP43, ATXN2L, CD69, BABAM2, AIMP2, UTP25, FERMT2, PATJ, FGFR3, MTMR7, RASA1, ZNF512B, NBR1, FEZ2,
ACTB, APOC1, NCR3, GYG2, EIF4B, ZRSR2, ASPH, GUF1, LSM14A, AAK1, DNTTIP2

Gene list: CPC006 HEC108 6H-mln4924-11.1
